# CTDNEP1

Organism: Homo sapiens
Source: CM4AI KOLF21J CRISPRi Gene Perturbation Atlas, Harmonizome

Up-regulated genes (279):
AANAT, ABCA4, ACAT2, ACIN1, ACKR2, ACSM5, ACTL8, ADAD2, ADAMDEC1, ADAMTSL2, ADH6, ADRA1A, ALDH8A1, ALDOB, ALLC, ALPK2, AMY1C, ANO3, ARHGAP42, ARHGEF38, ASB4, AXDND1, BANF2, BBS5, BDKRB1,
BMP6, BOLA2, C11orf91, C13orf42, C13orf46, C1QTNF9, C2CD2L, C2CD4A, C3AR1, C3orf22, C4B, CACNA2D4, CALHM1, CAPN10, CBLIF, CCN6, CCR4, CDH22, CDK13, CDKN2B, CEACAM21, CEBPE, CELF6, CEP295NL, CHI3L1,
CHI3L2, CIB4, CLCNKB, CLEC19A, CLEC4D, CLEC5A, CNTN3, CNTN4, COMP, CPLX3, CRHBP, CRYGB, CSMD3, CSNK2A3, CTXND1, CYP2C19, DEPDC7, DERPC, DLX2, DMRTC1, DRD2, DUSP13B, EBF2, ELAVL4, ENDOU,
ENPP5, ERFL, EXOSC3, FAM110D, FAM153A, FAM167A, FAM184A, FCMR, FGF10, FGF21, FGR, G6PC1, GABRA1, GABRR3, GAD2, GALNT5, GARIN1A, GATA4, GMCL2, GNG8, GPER1, GPR22, GPR62, GPRC6A, GSR,
GSTA1, H1-4, H4C12, HBA2, HBG2, HBZ, HCRTR1, HES1, HGD, HLA-DMB, HMX3, HNF1B, HPGD, HSD17B13, HTR6, ICE1, IL1R1, IRAG1, IRAG2, IRX6, ISLR2, ITGAX, KCNE2, KCNE4, KDELR3,
KLHL33, KLHL6, KLK11, KLK15, LAIR1, LBX2, LDLRAD1, LGALS3, LHX2, LMNTD1, LOC112694756, LOC124901449, LOC124906892, LRRC25, LYN, LYST, MAP3K7CL, MARCHF1, MCCD1, MDFIC2, MED21, MEPE, MFAP5, MILR1, MMD2,
MMP10, MMP12, MS4A14, MTMR12, MTPAP, MYH8, MYOM3, MYOZ1, NDC1, NDST4, NDUFAF7, NECAB2, NHLRC4, NIBAN3, NKAPL, NKX6-2, NPAP1, NPPC, NRN1, NTRK2, NXPE4, NXPH3, OASL, OGDHL, OOSP3,
OPRK1, OPRL1, OR2B6, OR56B2, OR5A2, OTC, PCDHA2, PCDHA7, PCDHB12, PCDHB6, PDC, PDHA2, PDP2, PGM2, PGR, PIP, PITX3, PLEC, PLEKHB2, PLN, PLPP4, PNLIPRP2, POTEJ, POU3F2, PRPH2,
PRSS55, RAB36, RASA4B, RASSF6, RBM48, RETREG1, RMC1, RORC, RTN4RL1, SCFD2, SCN10A, SEC14L3, SERPINE3, SERTM2, SHC4, SLC15A5, SLC17A6, SLC18A1, SLC23A3, SLC25A34, SLC26A2, SLC2A4RG, SLC6A1, SLCO2B1, SLX1B,
SMIM45, SNAP25, SNAPC2, SNTN, SPATA31H1, SQOR, SRD5A2, STAR, STKLD1, SUPT4H1, SWAP70, TAL2, TATDN1, TBX1, TBX10, TBX3, TECRL, TEF, TEX11, TEX48, TG, THEM6, TM4SF1, TMC2, TMEM132E,
TMEM150B, TMEM168, TMEM191B, TMEM235, TMEM276-ZFTRAF1, TMPRSS4, TMPRSS7, TNNI2, TRHR, TSNAXIP1, TTC16, TTC22, TUBE1, TXLNB, UBE2NL, UCN2, UCP3, UGT2B4, UMODL1, URAD, VIT, VNN2, VWA3A, VWA7, WDR87,
WFDC13, WNK2, ZAN, ZNF324B
